AD-30-SU93_10uM
Homo sapiens, Harmonizome dataset NIBR DRUG-seq U2OS MoA Box Gene Expression Profiles

Dose=10uM, Isoloxapine, Dopamine D2 Receptor Ligands;Dopamine D1 Receptor Ligands;Dopamine D3 Receptor Ligands;Dopamine D4 Receptor Ligands;5-HT2A Receptor Ligands targeting DRD1, DRD2, DRD3, DRD4, HTR2A (Novartis, 10381810)

Link: https://pubchem.ncbi.nlm.nih.gov/compound/10381810
Set type: drug perturbation
Association: gene-drug perturbation associations by differential expression of gene following drug perturbation
Measurement: gene expression by RNA-seq

Increased expression (7):
FDFT1, FASN, SCD, SH3D19, GNAS, DHCR7, TNNT1

Decreased expression (1):
SETDB1
